Set: SP4
Species: Homo sapiens
Database: Harmonizome dataset CM4AI KOLF21J CRISPRi Gene Perturbation Atlas
Description: Sp4 transcription factor.  (NCBI Entrez Gene Database, 6671)
Set type: gene perturbation
Association: gene-gene perturbation associations by differential expression of gene A following perturbation of gene B
Measurement: gene expression by RNA-seq

Increased expression (241):
DNAJC5G, ALDH3B1, RANBP3L, SOAT2, THBD, FBXO40, PIK3R6, FOXA2, BDKRB2, GPR21, VCX3A, SLC6A17, KRT15, CLDN5, MAPK11, C5AR2, PRRX1, CSTA, SH3TC1, SYNE3, CHRNB2, SIGLEC15, ST6GALNAC1, CD69, RHEX,
PITX3, MEIS2, ETV3L, PLPP4, ZAR1, GOLGA8K, CXorf58, STRN3, MGAM2, PRSS41, RPEL1, PON1, OR2A42, TXNDC8, MRPL50, SLC5A9, SLC5A7, CHRND, RSPO3, OR52H1, PLIN1, C2orf78, PRODH2, PCDHGB3, POSTN,
GJB4, OR2J3, SIGLEC7, OPRL1, RFPL2, ARSJ, TNIP3, KHDC3L, SPEG, MRC1, BMP5, FAM90A12, ADTRP, B3GNT6, GSTM5, KRT78, OR2AG1, PECAM1, COL20A1, LOC124902436, PCDHGA9, ROPN1B, AVPR1B, SPEM1, FFAR1,
MOSPD1, SPATA31C2, TRIM31, TTR, TASL, TBXT, ZNF593OS, SERTM2, EZHIP, ARMH2, MAJIN, TMEM270, BNIP5, SMIM32, CBLIF, XKR3, GATA6, OSTN, ZNF575, DNASE2B, MSX1, TSGA10IP, IRF8, MAGEB2, SLC25A16,
PCDHB13, IL12RB1, TLR8, MIP, MLANA, COX8C, LGSN, GPR84, PLD4, NR0B1, CDSN, ARMS2, SLC12A3, PRB1, AGR2, NXNL1, CLDN34, AQP6, ARR3, UGT2B17, HPX, SPINK9, SLC6A12, POU2AF1, HAMP,
GAGE10, IL12A, FOSB, CIDEA, CHRFAM7A, APOD, UBE2D3, PCDHGB4, ENDOU, AKR1B15, LMOD2, ZC3H11D, HSD11B1, PSG8, DCT, SLC25A31, NAT2, REG1A, SLC17A3, EVI2A, DMRTB1, LHX5, ZNF493, C8G, CTXN2,
IGSF6, PIP, TPPP3, TAPT1, MOS, CTSF, SOSTDC1, SIDT1, TMEM86B, TWIST1, CD34, CLCA1, DBNDD2, ASAH2, ASCL3, IL17B, CYP2W1, LANCL3, CACNA2D3, TMPRSS12, TAS2R46, BANF2, FAM171B, DDX53, GPR179,
SPACA3, WDFY4, CARNS1, NMUR2, GH1, SLC22A7, VCAM1, GPAT2, MT1A, FAM9B, DDIAS, TMPRSS6, PCYOX1, ZC3H11C, ACOX2, SPX, MED19, TRIM26, RP2, PSCA, MIEF1, KAT7, COL10A1, TUG1, KLHL11,
YIPF6, BEST4, PERP, ADPRHL1, HSPB1, ANAPC11, PCLAF, ZNF516, GSTA4, IRAK2, MAN2C1, EAF2, RALGDS, RAB1B, CC2D1A, TMEM45A, REPIN1, MKNK1, PRMT7, EFCAB8, STEAP1, SFN, HDAC3, INTS15, LDLR,
ZMYM2, TKFC, NTMT1, TSLIG3A, MROH7, GIT1, CAMKK1, ADH5, IGFLR1, ISG20, PKMYT1, TMEM54, ELP2, PCNX2, FBXO28, STUM

Decreased expression (119):
ADRA2B, CBFA2T3, IER3, NOXA1, RHBG, TMPRSS11E, DYNC1LI2, EPS8, NPRL2, MYL12A, GNA12, CLIC6, GCC2, NONO, TXNDC11, NUMA1, SGCZ, RSPH1, ITIH4, NOL10, FOXO6, CCDC39, KCNH1, TIPIN, SLC35G1,
LSMEM2, SMIM26, AMOT, ECRG4, GPS2, CFAP126, CFAP141, IL15RA, RIF1, FYB2, SAMSN1, ZNF442, FRAT2, EFCAB11, NUDT17, HSPA2, DEFB131B, SHE, TMC3, ADGRG3, RASL10A, ENPP6, PAX7, SLC15A5, MUSK,
SLC22A25, CXCL14, CD68, NXPH3, LRRC61, CFAP58, SLC30A10, LRRC38, PTPN5, INSM1, ABCA10, LOC124900192, CSF1R, PLA2G4E, CDC20B, TRPM1, VPS13D, PRKAR1B, VSTM5, HOMEZ, ARL8A, PAM16, DARS1, BLACAT1, PAXIP1,
ACIN1, IGHMBP2, NRK, LRP4, TANC2, CAPN11, CFAP90, TM6SF1, RDH10, SLC30A3, NANOGP8, ME2, ABL2, DAPL1, TMEM14B, LHFPL4, USP46, PPRC1, SLCO1B1, PLOD2, GMPPA, HTRA3, SMAD1, VCP, FZD8,
DERA, CCDC121, C4orf50, PCDHA5, LINGO1, GPT2, ADAM10, ZNF200, PCDHGA7, FNBP1, COPS7A, UFL1, EFCAB10, CPNE4, BFAR, SOX7, SNX31, RPUSD4, CCNJL
